# CPC005 A549 6H-fludrocortisone acetate-10.0

Organism: Homo sapiens
Source: Enrichr library LINCS L1000 Chem Pert
Set type: genes differentially expressed after treatment with a drug or compound
Resource: https://clue.io/

Up-regulated or higher (140):
ABI2 ACAA2 ADRA1A ADRA2B ANKRD34C ANP32A APBA1 APOBEC3A ARFIP1 ARHGAP11A ARID4B ARID5B ATP1B1 ATP2B1 ATP6V0A1 BAG3 BTBD2 BTF3P11 BUB1 C1QA CARS2 CCDC144A CDC14A CDH3 CHAC1
CLIP1 COL4A3 COMMD8 COMT COPS7B COPS8 COPZ1 COPZ2 CTSE CXCR5 CYP1A2 CYTH1 DBI DICER1 DNAJC6 DSN1 DUSP6 EFNB2 EHD2 EIF2B3 ENTREP3 EPOR EPS15 EPS8 EPS8L1
ETS1 FSD1 GABPB1 GCLC GLP2R GRIK1 HBB HNRNPH2 HTR5A HUNK HUS1 IDUA IFFO1 IGKC IL16 INTS9 ITGA2 ITIH4 ITPR1 JAG2 KCNQ2 KDM5B LAP3 LGI1 LIMCH1
MAP7D1 MAPK1IP1L MAPKBP1 MPZL1 MRPL24 MSX1 NCK1 NCR1 NOX1 NPAS1 NPAS2 NPBWR2 NPEPL1 NPHP1 NPHP4 NPRL3 NRXN2 OR10J1 PCM1 PGAM1 PHKA1 PKLR PLS1 PMP22 POLR2I
POU3F2 POU4F2 PPP1CA PRAF2 PRAMEF11 PRDX2 PRR14 PSMF1 PTGDR PTMA REEP4 RELB RENBP RPA1 RPA2 RREB1 SLC5A6 SOS2 STUM SYNRG TAF4 TAF6 TBC1D1 TERF1 TJAP1
TM6SF1 TMEM161A TOMM34 TRIM13 TRPM3 TXNRD1 UBR7 USP15 VHL WASHC3 WNT7A WSB2 XK YRDC YWHAE

Down-regulated or lower (93):
- ABHD5 (abhydrolase domain containing 5, lysophosphatidic acid acyltransferase)
- ADCY2 (adenylate cyclase 2)
- ADGRB3 (adhesion G protein-coupled receptor B3)
- AKR1C1 (aldo-keto reductase family 1 member C1)
- AKT1 (AKT serine/threonine kinase 1)
- ALMS1 (ALMS1 centrosome and basal body associated protein)
- AQP1 (aquaporin 1 (Colton blood group))
- ARFRP1 (ARF related protein 1)
- ARHGAP35 (Rho GTPase activating protein 35)
- ARHGEF6 (Rac/Cdc42 guanine nucleotide exchange factor 6)
- ARL4C (ARF like GTPase 4C)
- ARMC9 (armadillo repeat containing 9)
- ART3 (ADP-ribosyltransferase 3 (inactive))
- ATP2C1 (ATPase secretory pathway Ca2+ transporting 1)
- ATXN7L1 (ataxin 7 like 1)
- AZI2 (5-azacytidine induced 2)
- B3GALT1 (beta-1,3-galactosyltransferase 1)
- B4GALT4 (beta-1,4-galactosyltransferase 4)
- BCLAF1 (BCL2 associated transcription factor 1)
- BCR (BCR activator of RhoGEF and GTPase)
- BHLHE40 (basic helix-loop-helix family member e40)
- BLNK (B cell linker)
- BLOC1S1 (biogenesis of lysosomal organelles complex 1 subunit 1)
- BLZF1 (basic leucine zipper nuclear factor 1)
- C6orf62 (chromosome 6 open reading frame 62)
- CALM1 (calmodulin 1)
- CARMIL1 (capping protein regulator and myosin 1 linker 1)
- CASP10 (caspase 10)
- CCDC22 (CCC complex scaffolding subunit CCDC22)
- CCL5 (C-C motif chemokine ligand 5)
- CCNF (cyclin F)
- CCR10 (C-C motif chemokine receptor 10)
- CDH15 (cadherin 15)
- CDHR1 (cadherin related family member 1)
- CDKN2D (cyclin dependent kinase inhibitor 2D)
- CEP135 (centrosomal protein 135)
- CIB2 (calcium and integrin binding family member 2)
- CLDN7 (claudin 7)
- CLEC4M (C-type lectin domain family 4 member M)
- COL8A1 (collagen type VIII alpha 1 chain)
- CSNK2A1 (casein kinase 2 alpha 1)
- CSPG4 (chondroitin sulfate proteoglycan 4)
- CXCL9 (C-X-C motif chemokine ligand 9)
- DHRS2 (dehydrogenase/reductase 2)
- DLK2 (delta like non-canonical Notch ligand 2)
- DNAL4 (dynein axonemal light chain 4)
- EDDM3B (epididymal protein 3B)
- EHD1 (EH domain containing 1)
- EHMT1 (euchromatic histone lysine methyltransferase 1)
- EIF1AX (eukaryotic translation initiation factor 1A X-linked)
- EIF4E2 (eukaryotic translation initiation factor 4E family member 2)
- EMC7 (ER membrane protein complex subunit 7)
- ERLIN1 (ER lipid raft associated 1)
- EVA1B (eva-1 homolog B)
- FANCI (FA complementation group I)
- FDFT1 (farnesyl-diphosphate farnesyltransferase 1)
- GABRP (gamma-aminobutyric acid type A receptor subunit pi)
- GGTLC2 (gamma-glutamyltransferase light chain 2)
- GH1 (growth hormone 1)
- GLRX (glutaredoxin)
- GOLPH3 (golgi phosphoprotein 3)
- GREM2 (gremlin 2, DAN family BMP antagonist)
- GTF2E2 (general transcription factor IIE subunit 2)
- GYPB (glycophorin B (MNS blood group))
- GZMK (granzyme K)
- H2AC11 (H2A clustered histone 11)
- HESX1 (HESX homeobox 1)
- HLA-DRA (major histocompatibility complex, class II, DR alpha)
- KDELR2 (KDEL endoplasmic reticulum protein retention receptor 2)
- KXD1 (KxDL motif containing 1)
- LYRM1 (LYR motif containing 1)
- MAP2K4 (mitogen-activated protein kinase kinase 4)
- MELK (maternal embryonic leucine zipper kinase)
- NOS3 (nitric oxide synthase 3)
- NPC1 (NPC intracellular cholesterol transporter 1)
- PARP2 (poly(ADP-ribose) polymerase 2)
- PGM1 (phosphoglucomutase 1)
- PHKB (phosphorylase kinase regulatory subunit beta)
- PMAIP1 (phorbol-12-myristate-13-acetate-induced protein 1)
- PPIB (peptidylprolyl isomerase B)
- PTGS1 (prostaglandin-endoperoxide synthase 1)
- PTK2B (protein tyrosine kinase 2 beta)
- PVRIG (PVR related immunoglobulin domain containing)
- RAC2 (Rac family small GTPase 2)
- SH3BP5 (SH3 domain binding protein 5)
- SLC2A6 (solute carrier family 2 member 6)
- ST3GAL5 (ST3 beta-galactoside alpha-2,3-sialyltransferase 5)
- SYK (spleen associated tyrosine kinase)
- UFM1 (ubiquitin fold modifier 1)
- XBP1 (X-box binding protein 1)
- ZNF512B (zinc finger protein 512B)
- ZNF821 (zinc finger protein 821)
- ZNF862 (zinc finger protein 862)
